Organism: Homo sapiens
Source: Enrichr library MCF7 Perturbations from GEO
Set type: genes differentially expressed in MCF7 cells after a perturbation
Resource: http://www.ncbi.nlm.nih.gov/geo/

Up-regulated or higher (383):
TPBG, MTHFD2, CDKN1B, POLE3, RPL11, CBX3, VASP, ASAH1, KDELR2, AHCY, TOMM20, STK39, PARK7, MT-CO3, RNF149, CENPK, CDIPT, DYNLT3, TRIM16, HARS1, CAPZA1, PTMAP5, LAMTOR5, ATP5MF, TCEAL4,
RPP40, GMNN, SELENOS, NHP2, GSKIP, SCOC, ISOC1, SHCBP1, YWHAQ, SLC25A32, MMADHC, WDR82, PSMB3, CYC1, CCNC, VAMP8, CHMP2B, TIMMDC1, CLIC1, PABPC4, SH3BGRL, ARL8B, LAMTOR1, BCAP31, RPA3,
TATDN1, TOMM6, SNHG16, H2BC21, SNHG29, GON7, TOMM7, NAA20, RAN, NME1-NME2, GOLPH3, PPP1CC, CDC123, CNIH1, CIAO2A, RAP2C, ACTL6A, TMBIM4, COPS5, AP1S1, NCKAP1, PSMB5, LSM7, PPT1, TXNDC9,
GNG10, SERINC1, EIF1AX, TMEM135, DPM1, MIR21, B2M, ENOPH1, GTF3A, TXN, RHOC, GTPBP4, EPCAM, SNRPF, NANS, CHAC2, UBE2T, FYTTD1, ARRDC3, FXYD3, SNRPE, LAPTM4A, EIF3M, TMA7, NDUFA1,
BZW2, COX5B, NQO1, JTB, THAP12, ELOC, BLVRB, PRMT6, RPS6KB1, UBE2V2, CCNG1, MRPL32, HAT1, TST, GPX4, CTSH, MRPL36, PBK, NIPSNAP3A, SNX6, CMC2, SRSF5, NAP1L1, CYCS, CEACAM6,
ERH, DYNLL1, PTGES3, CD164, PKIB, LOC728825, SLC7A5, BUB3, CEP15, MAL2, CAPZA2, RPS9, MOB4, PFN2, STMN3, SUCO, HNRNPC, UQCRB, NMD3, PPA1, FTH1P5, TMEM14C, TPRKB, DNAJB11, ATP5MC2,
TBCA, MFSD1, SYNGR2, SSB, HPRT1, AUP1, ZNG1F, DNAJA1, MAD2L1, EBNA1BP2, PTP4A2, WWP1, PFN1, STRA13, S100A11, RAD21, KTN1, RPS13, FZD6, GCSHP5, RNASEH2A, RPL8, HIF1A, LOC100506847, POLR1D,
PSMG1, ANXA7, NPC2, SDCBP, SETP4, RNF7, PGAM1, SMIM15, LDHA, DBF4, PIGP, NAA50, TPD52, RPL13A, PSMA6, TMED2, ALG8, H2AC19, MAPK6, ADIPOR1, NSA2, NARS1, NDUFC1, EEF2, SCP2,
RSL24D1, MICU2, BRK1, SRSF7, ISG15, SOD1, ERP29, ATP6V1G1, ATP5PF, CMC1, LSM5, RNF13, MRPL3, SRP19, LOC100129361, LAPTM4B, MGST1, EIF3E, PSMC6, AKR1C2, NT5C3A, ARPC1B, RUMY4, NRIP1, PLEKHF2,
NPTN, HIGD1A, CHCHD1, SPAG7, BOLA2, CETN2, MPLKIP, HACD2, ATP5ME, NOP58, PSMC5, PRR13, FTL, KLF4, PTDSS1, HNRNPH1, LXN, CKS1B, RCN2, HTATIP2, PFDN5, TVP23B, SELENOF, SRSF11, RNFT1,
AMD1, RPS26, ZNG1A, DCAF6, RPS25, OTUD6B, TMEM14B, MRPL33, UBE2C, CALM2, PSMC3, USP32, S100P, PLEKHB2, SUCLA2, MRPS21, EIF2A, AGR3, TRAM1, GMFB, ZNF146, TMEM106C, ATP1B1, ISCA1, ATP5F1E,
CSE1L, RHPN2, POLR2K, REEP5, DSTN, UBA2, PHB2, HSPA1A, ABRACL, TMED7, CD24, PDCL3P4, DDX21, B3GALNT1, CMPK1, KPNA2, RPS27A, STUB1, RPL4, IER3, RTRAF, JPT1, SMIM26, BAZ1A, USP32P2,
RPL29, PSMA4, ARL6IP1, YWHAZ, CCNB1, GET1, SNX5, LRP11, CCNE2, DYNLT1, GNG5, RPS8, EFR3A, RPL17, MITD1, MYC, ANLN, TMEM123, PSMA1, SNRPB2, MTLN, DDX5, UQCR11, COX7A2L, PDCD10,
ARPP19, BCAS3, TAX1BP3, LINC01003, CHCHD3, SERINC5, RPL36, NEDD8, ZNF367, PAPSS2, RPL36AL, POMP, NUP35, PARD6B, BZW1, GALNT7, UBE2S, RPL27, RRS1, SYPL1, SPTLC1, PSMA3, PRSS23, SSR4, HNRNPDL,
XBP1, CYP1B1, RAD51AP1, VAMP7, RPLP0P6, EIF2S3, PFDN4, HSPE1, MT-ND4, ZWINT, GDE1, EIF5, PSMG2, RPL22L1, ASNSD1, ARPC2, TDP2, THOC7, DCPH1, TMEM243, GLO1, MATR3, RTN4, SF3B6, S100A10,
SLC25A24, RPS14P3, KLF10, CNBP, RNF11, SEC23B, RNF139, PABPC3

Down-regulated or lower (217):
TMEM263, ATP5PB, PERP, PDIA4, LRRC47, NBPF9, KRT18, CELSR2, C14orf119, GFRA1, TUBA1C, DKK1, COX7C, BASP1, PABPC1, TXNDC12, TUBA1B, NEURL1B, ROBO1, MT2A, SDHAP1, NET1, DPYSL2, LRRC58, PRDX5,
TMEM64, RPL13AP6, NFKBIA, SNHG6, MIR1244-3, BRD2, HNRNPA1P10, CLIC3, ECHS1, ELOVL7, RPL36A, RPS19, SLC25A3, DDX47, RBM28, GSTM3, COX6C, GINS1, PNPO, PSMD2, GRHL2, GATA3, HUWE1, TRMT112, SNRPA1,
RPS16, RPS15, RPL24, IFITM2, ACTB, MRPS24, ODC1, RPS17, EIF3K, SLC38A1, DRG1, UHRF1, FTSJ3, SELENOW, HSPA1B, STAU1, LOC100507328, PPP6C, LPCAT1, KARS1, PRPF8, SERPINA3, HSPB1, RPS29, MARCKSL1,
TPT1, SRRM1, GAPDH, CS, RPL41, SLIRP, SUMO3, RPP21, TCEAL3, RPS15A, CHMP5, SFXN2, RHOA, METRNL, RPN2, METAP1, IARS1, ADAR, RPS27, RPLP0, RPSA, AGR2, RPL30, SPIN1, LGALS1,
TFRC, RAC1, H2AJ, DUT, POLR2I, EEF1A1P9, CDC20, RPL27A, EEF1A1, WSB2, RAB13, IDH1, NDUFS2, RPS18, MT-CO2, TFF1, EIF4G2, DDIT4, ALYREF, CCDC6, KRT19, DDB2, TMSB4X, AMMECR1, CRELD2,
MTHFD1, HSPA5, POLR3K, RPS20, MGP, RPL23A, AIDA, KRT8, ID3, PCLAF, TUBA1A, MT-CO1, UQCRC2, H4C3, DHX15, NDUFB3, DSP, RPL35, CHMP3, PPM1D, ACTG1, NONO, SRSF9, RPS21, RPS2,
SDHA, CERS2, HSP90B1, TOMM5, SLC39A6, SNRPB, RPL7A, AMOTL2, HMGN1, PSMD11, VDAC2, TERF2IP, RPL39, ARCN1, RHOBTB3, SEC13, EIF4A1, RPL7L1, TSPAN13, DCTN6, SSRP1, TMSB10, RDH11, RPL13, TOB1,
SYTL5, MCM2, PTMA, FEN1, TRIM28, EMP2, RPS23, RPS4X, CFL1, MRFAP1, IER2, HLA-A, UBE2Z, BEX3, GNAS, RRM2, IDI1, MAGED1, MUC1, TOP1, EIF4A3, ATF4, HNRNPA0, TAGLN2, RPL12,
SMIM14, H3P6, C17orf58, OXSR1, OAZ1, MBOAT1, RPS24, RPL37A, RPL34, RPL32, CLTC, UHMK1, SLC25A5, TP53INP1, NDUFS5, PCBP1, PPIA

Set: transfection with siRNA targeting metastasis suppressor DRG1 GSE53668 mcf7:261
Study: GSE53668
